Gene list: CPC002 PC3 24H-beclomethasone dipropionate-10.0
Species: Homo sapiens
Database: Enrichr library LINCS L1000 Chem Pert
Set type: genes differentially expressed after treatment with a drug or compound
Resource: https://clue.io/

Up-regulated or higher (28):
ACAA2, ADCY9, ADH5, AOX1, APMAP, APOC4, ASGR2, ASIC2, BRCA2, CCL18, CTNNA1, EPS8, FEZ2, GRN, HLA-DRA, IDUA, IFI44L, KAZALD1, LRPAP1, MAU2, NPBWR2, TMEM230, TRPM3, ZSCAN2, ZSCAN5A,
ZSWIM1, ZWILCH, ZWINT

Down-regulated or lower (22):
ATF1 ATP2B2 BCAR3 CAT CCND1 CENPS CMAS CNMD DTNA HAVCR1 HNRNPH3 ITGBL1 NPHS1 NUP133 POLR1HASP ZNF79 ZNF839 ZNF84 ZNHIT3 ZNRF4 ZP2 ZSCAN12
